Clofarabine_CHP-212
Homo sapiens, Harmonizome dataset Tahoe Therapeutics Tahoe 100M Perturbation Atlas

Clofarabine perturbation in CHP-212 cell line (Tahoe Therapeutics)

Set type: drug perturbation
Association: gene-drug perturbation associations by differential expression of gene following drug perturbation
Measurement: gene expression by RNA-seq

Increased expression (100):
- LPIN1 (lipin 1)
- HSP90AB1 (heat shock protein 90 alpha family class B member 1)
- HNRNPA2B1 (heterogeneous nuclear ribonucleoprotein A2/B1)
- FAM13A (family with sequence similarity 13 member A)
- PTMA (prothymosin alpha)
- HSP90AA1 (heat shock protein 90 alpha family class A member 1)
- HIF1A (hypoxia inducible factor 1 subunit alpha)
- DDX1 (DEAD-box helicase 1)
- NAMPT (nicotinamide phosphoribosyltransferase)
- MEIS2 (Meis homeobox 2)
- NPM1 (nucleophosmin 1)
- RPS6 (ribosomal protein S6)
- HSPA8 (heat shock protein family A (Hsp70) member 8)
- MAP3K1 (mitogen-activated protein kinase kinase kinase 1)
- DSCAM (DS cell adhesion molecule)
- TRIO (trio Rho guanine nucleotide exchange factor)
- SPTBN1 (spectrin beta, non-erythrocytic 1)
- EIF3A (eukaryotic translation initiation factor 3 subunit A)
- PRRC2C (proline rich coiled-coil 2C)
- MYCN (MYCN proto-oncogene, bHLH transcription factor)
- HNRNPU (heterogeneous nuclear ribonucleoprotein U)
- COL3A1 (collagen type III alpha 1 chain)
- DST (dystonin)
- LUC7L3 (LUC7 like 3 pre-mRNA splicing factor)
- STAT1 (signal transducer and activator of transcription 1)
- RPS2 (ribosomal protein S2)
- AHNAK (AHNAK nucleoprotein)
- MYH9 (myosin heavy chain 9)
- FNDC3B (fibronectin type III domain containing 3B)
- UBR5 (ubiquitin protein ligase E3 component n-recognin 5)
- AKT3 (AKT serine/threonine kinase 3)
- TLE4 (TLE family member 4, transcriptional corepressor)
- SET (SET nuclear proto-oncogene)
- DDX5 (DEAD-box helicase 5)
- AOPEP (aminopeptidase O (putative))
- HMGB2 (high mobility group box 2)
- TCF7L2 (transcription factor 7 like 2)
- NPEPPS (aminopeptidase puromycin sensitive)
- APP (amyloid beta precursor protein)
- RNF213 (ring finger protein 213)
- NCKAP1 (NCK associated protein 1)
- KLHL13 (kelch like family member 13)
- SMARCE1 (SWI/SNF related BAF chromatin remodeling complex subunit E1)
- RBM25 (RNA binding motif protein 25)
- WDR43 (WD repeat domain 43)
- AKAP12 (A-kinase anchoring protein 12)
- LGR5 (leucine rich repeat containing G protein-coupled receptor 5)
- ACSL3 (acyl-CoA synthetase long chain family member 3)
- RPL17-C18orf32 (RPL17-C18orf32 readthrough)
- EEF1G (eukaryotic translation elongation factor 1 gamma)
- DNAJC5 (DnaJ heat shock protein family (Hsp40) member C5)
- KIF5B (kinesin family member 5B)
- HNRNPK (heterogeneous nuclear ribonucleoprotein K)
- RSRC2 (arginine and serine rich coiled-coil 2)
- RPL14 (ribosomal protein L14)
- RPS3 (ribosomal protein S3)
- RPL26 (ribosomal protein L26)
- HNRNPH1 (heterogeneous nuclear ribonucleoprotein H1)
- RAD23B (RAD23 nucleotide excision repair protein B)
- CD55 (CD55 molecule (Cromer blood group))
- SEPTIN9 (septin 9)
- FOXO3 (forkhead box O3)
- CSDE1 (cold shock domain containing E1)
- PUM2 (pumilio RNA binding family member 2)
- BIRC2 (baculoviral IAP repeat containing 2)
- YME1L1 (YME1 like 1 ATPase)
- PPP2R2A (protein phosphatase 2 regulatory subunit Balpha)
- NCOR1 (nuclear receptor corepressor 1)
- EIF3E (eukaryotic translation initiation factor 3 subunit E)
- HAS2 (hyaluronan synthase 2)
- HNRNPM (heterogeneous nuclear ribonucleoprotein M)
- SERINC1 (serine incorporator 1)
- TANC1 (tetratricopeptide repeat, ankyrin repeat and coiled-coil containing 1)
- WAC (WW domain containing adaptor with coiled-coil)
- NRIP1 (nuclear receptor interacting protein 1)
- TOP2B (DNA topoisomerase II beta)
- SBF2 (SET binding factor 2)
- KDM3A (lysine demethylase 3A)
- TBX2 (T-box transcription factor 2)
- ASPH (aspartate beta-hydroxylase)
- PNN (pinin, desmosome associated protein)
- SLC2A3 (solute carrier family 2 member 3)
- PARD3 (par-3 family cell polarity regulator)
- SMAD3 (SMAD family member 3)
- PHF3 (PHD finger protein 3)
- RBM39 (RNA binding motif protein 39)
- OSBPL8 (oxysterol binding protein like 8)
- PELI1 (pellino E3 ubiquitin protein ligase 1)
- DYNC1H1 (dynein cytoplasmic 1 heavy chain 1)
- ARRDC3 (arrestin domain containing 3)
- CENPF (centromere protein F)
- PNISR (PNN interacting serine and arginine rich protein)
- ARHGAP9 (Rho GTPase activating protein 9)
- CD36 (CD36 molecule (CD36 blood group))
- NAP1L1 (nucleosome assembly protein 1 like 1)
- CDH10 (cadherin 10)
- SOX9 (SRY-box transcription factor 9)
- CLTC (clathrin heavy chain)
- YWHAZ (tyrosine 3-monooxygenase/tryptophan 5-monooxygenase activation protein zeta)
- DHX9 (DExH-box helicase 9)

Decreased expression (100):
IGF2, NRG1, VIM, VCL, P4HB, GDF15, GAPDH, BPTF, NALF1, NDRG1, SYT1, PABPC1, LINGO2, COL4A5, CEMIP, MCL1, ZBTB20, HSP90B1, TANC2, KDM2A, MAML2, SEC31A, LIMCH1, VDAC1, PLEKHA5,
CPED1, EXT1, PHLDA1, STC1, GPC5, LRFN5, REV3L, EGR1, ZCCHC7, NPAS2, SLC25A37, BAZ2B, BCAT1, COPA, TIMP2, N4BP2L2, SLIT2, LPP, ATRNL1, PDIA3, TPT1, CTBP2, HERPUD1, MTHFD1L, GREM2,
ACTG1, ZNF609, DCAF7, IGFBP3, CACNA2D1, PLAT, PACS1, DLG1, AEBP2, PALM2AKAP2, NPAS3, RABGEF1, HM13, B3GALT1, INTS6, TMSB10, EXOC4, BRWD1, FTH1, NBEA, HMGA1, ADAMTS19, PIBF1, ANK3, ZNF804A,
AHR, UNC5C, CADM2, BICD1, SCFD1, LIMA1, HMGA2, PRKRIP1, GOLPH3L, MYO1E, CHD9, STXBP5, IARS1, PITPNC1, FRMD4A, ALCAM, KCNIP4, GULP1, BMPR2, NFAT5, GRIK5, FTL, DIAPH2, SLITRK6, SCARB1
